BRD-A59145032_-666_MCF7_24.0_h_10.0_um
Homo sapiens, Harmonizome dataset LINCS L1000 CMAP Signatures of Differentially Expressed Genes for Small Molecules

Set type: small molecule perturbation
Association: gene-small molecule associations by differential expression of gene following small molecule perturbation
Measurement: gene expression by L1000 assay

Increased expression (66):
RBKS CD163 ERBB2 GREM1 CCN2 PPBP OLFM4 ANXA3 AKR1C2 ALOX5 DDIT4 COL4A5 S100A9 GPX2 ECM1 RAP1GAP DUSP5 WIPI1 1060P11.3 MAPKAPK2 TRIM29 AKR1C1 UBR4 ADM CAV1
WDTC1 ABCC3 DKK1 PERP ATP8A1 BASP1 CFD GCLM F13A1 HBD KCNS3 NAMPT ABHD4 RNASE1 NCOA2 CAST AQP3 CD74 HMOX1 CEMIP2 MIR22HG GBP2 STOM ZIC1 SLC2A3
HBB DST UCHL1 AKR1B10 AZU1 GCLC GSTM3 S100A8 CADM1 CEACAM6 GNAS CSRP2 SC5D DEFA4 SYT1 S100A12

Decreased expression (34):
KIF14, CLDN10, DLST, CREB1, CDK1, C6orf62, POLG2, RRM2, MSMB, RAD51C, HOXC6, GNAQ, EVL, MAFB, LMNB1, HEBP1, EIF4B, PIN1, NUSAP1, PXMP2, MED21, UBE2C, FMO3, SLC26A2, BIRC5,
DEFB1, TCF4, CCNA2, NETO2, HS3ST1, ID4, MREG, MRPS2, XYLT1
